Organism: Homo sapiens
Source: Enrichr library RNAseq Automatic GEO Signatures Human
Set type: genes differentially expressed between conditions of a GEO RNA-seq study

Up-regulated or higher (249):
NEFL, NT5M, APOBEC3B, TNKS2, CLYBL, GSTA4, PGM1, LY75-CD302, TSTD1, EDA2R, ARHGEF6, DDX60, IL12RB2, USP9X, PSPC1, ABCA1, RPS27L, HCK, SKA3, OLFML3, PLEKHA4, KICS2, DHRS2, GGT1, GPCPD1,
TXNIP, PRTG, AP000769.1, PHLDA3, VAV1, TAC3, CRABP1, PCDHAC1, NKAIN4, IGFBP2, PSME1, CAPG, EMP3, MOXD1, MATK, MEIOB, P4HA1, INSIG2, ZP3, GSTK1, MT1G, ACAD11, CHMP2A, CDC16, MACC1,
OLFM2, HERC6, FKBP8, ARRDC3, ARRDC4, PROS1, P4HA2, DRAM2, GALNT3, OPTN, PCBP4, ENO2, TCL1B, S100A4, FGF11, UQCC2, C1QL3, ELF3, HLA-B, POLR3GL, ZNF770, RIMBP3C, CBLC, GDF15, IFI30,
BTG2, H1-0, PNCK, SERPINB9, DDX60L, MACROD1, RENBP, FAT3, IDO1, TMEM64, PCDH11X, PADI3, DCLK1, MT1F, TSGA10IP, ASS1, CALCRL, ARSD, HOMER3, MAT1A, DPH6, PGK1, MAT2A, PYDC1, PHYH,
AC007325.2, NFATC4, FAM3C, SPAG4, ZNF585A, RORA, ATP8B3, MX1, ACADS, GSN, TBC1D15, PLAAT5, FBXO2, WDR54, ISYNA1, MT1E, GSTO2, MAGOH, CYBA, PARP14, SDHC, PDK1, PRELID2, RPIA, IFITM3,
HS6ST2, ZBED8, SEC14L5, PTGR1, SELENOP, VWA5A, HPN, LGALS1, PARP12, TMEM158, PCDHAC2, DPP7, EDNRB, ACADVL, ECEL1P2, ALOX5, DERA, CNMD, ZC3H6, PSMB8, SMIM10L2A, SAMD9, BBS9, ACTN3, MT1H,
PMEL, SERPINF1, BNC2, SESN1, CDKN1A, GLS2, MYLIP, NMU, ARHGAP42, AC007326.1, DGLUCY, ECHDC2, CHMP4A, CLU, SQSTM1, FDXR, BLVRB, PPTC7, COL7A1, FAM162A, THBS4, CPNE7, FILIP1, BNIP3P1, TNFRSF10C,
LDHD, NIPSNAP1, TMEM54, ACSM3, TYMS, DDIT4, DES, ALPG, ADA, C1R, CRABP2, WNT10B, B2M, SLC16A9, FAS, ZMAT1, EPS8L2, LDHA, ZBBX, ASMTL, CA11, PGGHG, MSI2, TM7SF3, ANKRD37,
PLCG2, KATNAL2, PPP1R1B, RUSF1, C3, BHLHE40, CERS4, ACOT13, FZD6, MT1X, GARIN5A, MIEN1, MTA3, CXCL5, PLIN2, AHNAK, MIF4GD, BAX, PLPPR3, PPP1R3F, MT2A, SLC16A3, YBX2, BST2, PLA2G2A,
ECEL1P1, CDK5RAP3, SPATA18, CEP85L, MYO6, GSTO1, PDE6B, EGR1, EMID1, CTCFL, HSPA2, COPG2, HLA-DQB1, GRPR, RAB25, RND1, GCHFR, BNIP3, PLEKHG4, IFITM1, TJP3, DDB2, XG, PIP5K1B

Down-regulated or lower (250):
GINS3, MTRNR2L10, FABP7, AL513122.1, F2R, GCNT4, DACT1, CER1, MME, TUBA1A, CTDSPL, BRINP1, TADA2B, TMEM106C, FDPS, RASSF2, ITGA1, PPM1G, MYH2, ANKLE2, AMOTL2, PLEKHO1, PCDH7, OGFRL1, GDAP1,
ANKRD1, IDH1, ABCA5, MXD4, SHLD2P1, SHLD2P3, ZDHHC22, NLN, SGPL1, SERINC1, MB21D2, RBM19, PLCB3, STAC, TRIB3, LCP1, LEFTY1, COL5A2, CCDC141, PITX2, JAKMIP2, HES6, CBX2, SLC39A8, BICDL1,
NIBAN2, PTPRO, GEMIN5, SLC38A2, CALD1, ELAVL2, ADAMTS1, FOXO4, EMX1, SIPA1L2, MACO1, GDA, PGM2L1, NODAL, NBPF9, TEK, TMT1A, NR5A2, ZMYND11, DACT2, CENPI, LHX4, MTCL3, MDFIC, DAB2,
LIN7A, DSC2, SOWAHC, RGS5, LSS, ARHGAP28, PCSK9, KATNAL1, CAV1, MBP, RNF152, P2RY1, ARHGAP21, CSRP1, FLNC, KBTBD8, PCYT2, NUAK1, ODAD2, MYL7, FIGNL1, TMEM97, GPAT4, LMO3, SNX12,
SRPRB, SEMA3C, ANXA1, MACROH2A1, MDFI, CDH2, USP38, CLPTM1L, FBXW5, LRRC17, PDE4B, MAMDC2, KIF26A, FRMD6, MOAP1, SIM1, COL12A1, BAZ1A, CGN, BAMBI, ACTA1, KIZ, LHFPL6, ARHGEF17, BEX1,
SPP1, TTC39C, ASAP3, VSNL1, RASL12, CHM, OPN3, ADAMTS8, PDGFB, FOXL2NB, AKT1, QTRT2, INPP5A, HUNK, GPC6, TMEM178A, SLC5A6, NCK2, MVD, MEX3B, MCUB, SRF, CAV2, C5orf15, DHCR7,
CYB5B, NQO1, EBP, SQLE, AFP, FLVCR1, ADAM19, PRUNE2, TUBB3, CYP51A1, SHROOM4, ETS1, SLA, MAP3K3, ARSJ, HMGA2, GSTCD, GUCY1A2, RASA3, SNN, KIF1C, MTRNR2L1, ACSL4, EPHB4, SLC25A1,
ACLY, LETM1, LPL, PDE5A, PKIB, GNG12, AUP1, SOCS3, GPRIN1, DAXX, ATP8B2, ST3GAL1, ACSS2, NEDD9, CCDC177, DUSP6, FADS2, NTS, GLB1L3, ADAMTS5, VIM, TUBB6, GLTP, FDFT1, PTCHD1,
NRK, LYSMD4, LEFTY2, FGF19, FABP3, TPP2, PHLDB2, ANGPT1, PKP2, PPP1R14B, RPL22L1, MMP16, CCNE2, L3MBTL3, PCSK5, TAGLN, TNMD, ABTB3, MTRNR2L11, AKAP17A, ACSL1, SLC38A5, NOP9, AMIGO2, GPR37,
LRRC45, PPP1R16B, SIAH2, ITGB5, OLFM1, ACAT2, PGBD5, CALB1, SLC1A1, DHCR24, DDX23, FAM110C, ACTC1, C14orf132, IFRD1, B3GLCT, MTMR9, RASGRF2, SYT1, CHST3, GPS2, NELFCD, PRKCQ, CSNK1G2, SYT4

Gene list: Clip Imp Protein-Rna Important GSE78508 1
Study: GSE78508
